Set: STAP2
Species: Homo sapiens
Database: Harmonizome dataset CM4AI KOLF21J CRISPRi Gene Perturbation Atlas
Description: signal transducing adaptor family member 2. This gene encodes the substrate of breast tumor kinase, an Src-type non-receptor tyrosine kinase. The encoded protein possesses domains and several tyrosine phosphorylation sites characteristic of adaptor proteins that mediate the interactions linking proteins involved in signal transduction pathways. Alternative splicing results in multiple transcript variants. [provided by RefSeq, Jul 2008] (NCBI Entrez Gene Database, 55620)
Set type: gene perturbation
Association: gene-gene perturbation associations by differential expression of gene A following perturbation of gene B
Measurement: gene expression by RNA-seq

Increased expression (244):
SMIM36, GABRB1, RNF222, GPHA2, DPRX, COG5, MOG, GATA1, GPAT3, SLCO1C1, PARD3B, PDCD1LG2, CFAP53, TMEM215, HSD17B8, DCAF12L1, TAS2R19, SPINK14, SERPINB3, IL2RB, HLA-DMB, GMNC, SERPINA5, CNGA4, FETUB,
ATP2A1, WNK1, BCL11A, SCG2, BTLA, HLX, EQTN, CLEC12A, MUC1, CARD16, SLC5A2, LIPH, DUXB, NPPC, TNFRSF6B, SPAM1, HCRTR1, DHDH, CD1D, HORMAD1, ERN2, GUCY2D, PTGER1, LCN10, RGPD3,
CRIP1, OCSTAMP, C8orf74, TMEM127, NPIPA5, APLN, ADAMTSL5, TRPV2, TM4SF20, SLC39A5, LILRB3, ASB17, FNDC7, MED18, MFAP4, ARSA, TRIM74, FAM221B, CEP295NL, NICOL1, TUT7, STYXL2, STING1, EIF2S3B, CES4A,
YIPF7, SIM1, RCVRN, SPEM1, TMPRSS6, ASB4, CCN3, SPMIP11, LOC124906010, LOC124903233, H4C15, CTXND1, TMEM272, ACP4, UBE2L5, CFAP206, PLAAT2, CCN5, LORICRIN, MYL10, RTL1, SLC22A8, NHLRC2, TVP23C, THPO,
VSX2, CLEC3A, APC2, MAP1LC3C, CAPN14, LIPF, CES3, TAS2R5, ZNF776, RNF113B, STRN4, CNTN6, CFAP52, FAM131C, ABHD15, C7orf57, SASH3, UTS2, FOXI2, CFAP45, PRRT4, CFHR3, ELANE, ADAM2, CALHM3,
SULT2A1, F2RL2, SLC11A1, TRIM50, IRGQ, RANBP3L, WNT7B, SHISA4, DNTT, ERICH6B, LCN2, CMTM2, ERMN, FBXO39, NPIPB15, ZNF132, SRRM4, SKIL, SYNE3, ARR3, CXCR5, SCML2, C6orf15, PPP1R14C, CCNI2,
RAB27B, SLC25A34, GFY, RASA4, CLINT1, ADAM18, CXorf58, FCER1G, SIDT1, CFB, MYH7B, RGS8, RAB40AL, KLK4, TBX1, UTS2R, CHIT1, NT5DC4, GFRAL, AGAP1, NRP1, VAV2, UBXN10, CFI, CORO6,
LPA, OR14A2, TMEM88, SOX30, FOXB2, SERTM1, GPRC5A, MMP12, TAS2R41, DNAH8, ASCL1, CACNG3, BMP5, RPEL1, RTP4, C12orf42, NWD2, MIXL1, IL23R, CYP26A1, EYA1, GLB1L, PADI4, THEM5, SLC51B,
CCDC166, LCP2, TMPRSS12, ZC3H8, KCNJ15, MT1A, ZNF317, SLX1A, FUT5, LY6G5C, RTN4RL1, WDR76, KLHL3, LARP1B, VAMP7, ZBTB2, UBE2Q1, IGSF8, SEL1L, HEATR5A, CLIP2, FAXDC2, TRIM16, LSM10, CDKAL1,
TAGLN, VPS37A, EIF6, LMBR1, ZNF287, SPDYE16, KRTDAP, SPESP1, FAM91A1, KHDC1, SEMA6A, WWC1, TEN1, ANKRD18A, ZNF20, ECI2, RNF175, LRATD2, COMT

Decreased expression (168):
SLC4A5, CNBD2, FAM194C, HSBP1L1, STAT5A, PANO1, HNRNPA3, MAFB, FBP2, PTGES, JAKMIP1, DLD, MATCAP1, FOXO6, NDUFA12, PSMA2, ACP3, ARSD, RFPL2, THRSP, FBXO9, NOL3, ZNF714, PRMT2IP, RPL30,
RNF114, DNAH1, EFEMP1, C5orf47, DCST2, RDH10, SNAI2, PCDHGA11, DHX33, CFAP54, GYS2, PHOSPHO2-KLHL23, HMX2, DCDC2, RAB1A, CATSPER4, TLR2, CNOT8, ABCB11, PRDM7, C9orf40, SCN4B, TPT1, RPL10A, ABHD18,
CCDC163, C1QTNF12, JHY, LYSMD2, PPP1R42, IFIT1, PRMT1, ATP5PF, MOV10, SLC26A3, FAM167B, CRTC2, PTMA, STK40, MYB, PKNOX2, MICAL2, ISCA1, SCRG1, LINC02798, ZDHHC20, RB1, RPS23, DNAH12, PAMR1,
AURKC, SARNP, HSPD1, GTF2H3, AARSD1, MTX2, PTGES3, LRP1, RALBP1, RPS25, CFDP1, CHST15, TMEM169, RPL3, RHBDL1, LZTR1, ZXDB, SHOX, CYP2J2, ZW10, NONO, MIS18A, IFIH1, SLC28A1, KPNA7,
SLC35F6, PCNP, CEND1, EEF1A1, COL11A2, TRIM5, NUDT1, PPIL6, NFYC, THNSL1, TRMO, TAFA1, TCTN2, THAP3, SYN1, GGPS1, RPL13A, TTK, GID8, CEP152, DPYSL2, TXNDC17, CRHR2, C22orf23, CXCL17,
FAM89A, THOC6, DRC10, ZNF76, RCCD1, SHC1, NOM1, WDR44, CSRP2, SYNPR, ZNF862, DDX39B, ATP6V1C2, PLD1, TMEM258, HNRNPK, CYP27A1, DUT, TSC22D4, RNF6, GABARAPL1, PPP2R1A, DPY19L4, OGDHL, MRPL51,
USP54, CLIP4, CRLF2, NAT1, RBM24, MFNG, UQCRB, RPS24, ELN, ADAP1, RSPH1, TMED6, HSP90B1, ADPRHL1, TRAF3IP3, CPXM1, EDN1, FPR3
